Organism: Homo sapiens
Source: Harmonizome dataset CM4AI KOLF21J CRISPRi Gene Perturbation Atlas
Set type: gene perturbation
Association: gene-gene perturbation associations by differential expression of gene A following perturbation of gene B
Measurement: gene expression by RNA-seq

Increased expression (309):
SMPDL3A, NRAP, SH2D7, VSTM2B, AADACL3, LRRC55, PDE7B, SLC15A5, TCL1A, MSC, OLFM4, TUBB8, SCNN1G, GYPE, SIRT2, ERN2, DPEP1, LTC4S, HNF4A, IL4I1, CARD18, AKAP14, NIPSNAP3B, KREMEN2, AKR1C4,
TEX13B, UGT1A8, PON1, BTLA, HGD, HES3, GPR20, TAL2, C19orf38, PRSS35, LGR5, COL15A1, HBZ, TTC8, CHD5, CLCN1, HLA-DPA1, TMC1, GYS2, MPP4, TPPP, TNFSF9, SERTM1, DLX4, OCSTAMP,
FBLN5, TRIM72, REN, TCAF2, ARHGEF15, CXCL1, TRPV3, GUCY2F, PTGER2, TMEM72, RGPD6, KCNIP3, TTLL9, CLEC5A, IL18R1, SPMIP10, EFNB1, YPEL4, AVPR1B, GPX2, TRPC7, SPI1, HTRA4, AHNAK2, C9orf43,
TMPRSS6, PROC, OR1C1, SAG, TMEM190, OTOF, GIPC3, SMIM47, STRIT1, TMT1B, LOC124904542, H2BC8, NPIPB12, RAMACL, MUCL3, ACP4, AKR1C8, TAFA3, PLAAT4, TEDC1, ELAPOR1, TSPAN1, OR51M1, IMPG1, PIWIL3,
ZAN, TLR7, SP140, AXDND1, PEX12, OR7C1, CYP2F1, CLDN9, VIT, ARL5C, ZNF436, TMEM229B, IZUMO4, NPFF, GJD3, HTR3C, ABCA8, GATA4, HSPA12B, C4orf50, MOV10L1, ASIC4, LRRC73, GPR132, ARHGAP15,
SAMD11, OOSP1, C7, UTS2, LBHD1, ARSH, FANCG, ABCB5, DYTN, SPEF1, SPEF2, SLCO2B1, CYP2C18, ZNF366, BEAN1, CCDC152, KCNK4, LSMEM2, EPHA5, SCN3B, PRH2, PRSS37, SP100, XIRP2, PRSS51,
PRSS57, SCNN1D, COL11A2, KRT17, AKR1B15, C10orf53, GRK7, VWA3B, SPATA45, IRGM, MAMLD1, WFDC1, CDH10, TAF7L, TMEM204, SLC11A1, ISLR, MAMDC4, BRDT, C20orf144, TTC16, EGR2, DCDC2B, SLC22A24, GRIN3B,
ZNF703, HRCT1, SLC13A5, KCNF1, DEFB134, GLB1L, SMPD1, CEND1, DKK2, NLRP6, LPA, PPP1R27, ZNF404, UTS2B, IL32, GCNT3, IRX5, FGF8, GSDMA, LRRC26, TWIST1, CHTF8, NFE2, CD38, RDH16,
ISLR2, DBH, ANGPTL6, PGM5, ADAM29, GCM2, SEL1L2, NOS3, CYP2J2, FGF18, HSD11B1, UBXN10, DND1, PXT1, VTCN1, MST1, TMEM86A, CASQ1, GREM2, AMDHD1, TMPRSS13, SLC22A2, SERPINB4, NMBR, CD80,
WNT2B, PLXDC1, PLPP7, TESK1, SHISA4, BNIP3, PKP4, FBXO16, MNS1, ITPRIPL2, NDUFAF2, ZNF443, CLASP1, C8orf58, IMPG2, RNF170, ALDOA, MMGT1, TACC1, LGMN, CSPG5, MLLT6, AKAP6, SYNPO2L, TAP2,
MEX3B, TSPAN5, APOLD1, PCNX4, RNF7, RNF181, CDH9, TMEM81, BAIAP2L2, S1PR1, ADAM17, GALNTL6, ANKRA2, SMIM29, CLPB, XPNPEP3, RBM5, XKR5, CFAP300, ENPEP, FLI1, RGS8, CLVS2, TNFSF13B, TIMP3,
CDC6, ZNF428, TULP2, ATP5F1E, COMMD8, MLXIP, OSGIN2, ARMC6, SLC7A5, RAB11A, PPP4R4, SERTAD2, GFER, RPA3, OPA3, KIAA0408, CNPY2, SMIM13, USP27X, ZCCHC8, SNAPC3, BASP1, TAGLN3, HMGCL, AAMDC,
HNRNPA0, FAM89A, CYP2R1, SLC38A1, ZNF778, MRPL42, ITM2B, HAUS2, EGLN3

Decreased expression (133):
SMTNL1, REM2, HMX2, EXOC8, PLA2G15, DGKG, ZNF487, CCR10, WNK4, NEFH, SUSD2, PDGFRA, RASGEF1C, JMJD4, DPYSL4, CPLX1, UQCRHL, SPATC1, CFAP52, BMI1, COL6A3, ZNF597, KBTBD12, GLI1, MEI4,
HMGCLL1, ABCC3, SH2D5, BMP8A, SLC16A8, SRRM5, CFD, GPHA2, EIF4E1B, CALY, SLC25A34, ZNF837, GPR18, FAM151A, TAC1, HCK, FBXO15, MXRA8, NPIPB2, INPP5E, KHNYN, TMC4, RFX5, PHKB, SF3B3,
CDKL2, CAV3, GNAQ, APELA, CCDC6, DYNC2H1, PLAU, THAP8, ZNF432, WASHC2A, DDX39B, INF2, SEZ6, RAB9B, C5, KCNQ4, RYR2, ZNF429, KREMEN1, ZNF772, CAMK2N2, SFI1, MFGE8, SRRM4, MEDAG,
NUDT14, ACP2, MT1F, SLC2A14, NMRAL1, S100A16, TXNDC15, ABTB2, RABGAP1, ZNF777, EXOC3L2, HYAL2, CWC22, COX19, BAALC, NOS1, AGPAT4, CALB1, DUSP22, EPC2, GAB1, METTL3, ATP13A1, BAMBI, BAP1,
PCYOX1, PMF1, PHF21B, FBXO30, PRDX6, TSEN54, MIS18A, GGPS1, RAD18, SRSF7, BDP1, FRRS1, TNFSF12, SLC35E4, VCP, ZNF84, PLXNC1, CASC3, ZNF786, PTPRA, PRXL2A, NUDT16L1, CACYBP, PROCA1, CC2D1A,
PABPC4, RCAN2, CFAP44, FMO4, PTBP2, UBE2H, NMNAT3, KIF16B

Gene set: PRELID1
PRELI domain containing 1. This gene encodes a member of the late embryogenesis abundant motif-containing protein family. The encoded protein is localized to mitochondria and may function as a cytoprotectant by regulating cell death and differentiation. Alternative splicing results in multiple transcript variants encoding different isoforms. Several related pseudogenes have been identified. [provided by RefSeq, Nov 2012] (NCBI Entrez Gene Database, 27166)
